Demeclocycline_NCI-H2030
Homo sapiens, Harmonizome dataset Tahoe Therapeutics Tahoe 100M Perturbation Atlas

Demeclocycline perturbation in NCI-H2030 cell line (Tahoe Therapeutics)

Set type: drug perturbation
Association: gene-drug perturbation associations by differential expression of gene following drug perturbation
Measurement: gene expression by RNA-seq

Increased expression (100):
PM20D1, PDE4D, SMOC1, NFAT5, WAC, ZFAND3, WWOX, CRIM1, HIVEP2, ZSWIM6, FNDC3B, ARIH1, HSP90AB1, HNRNPC, FAM107B, BRD2, HNRNPA2B1, PCBP2, UBR5, POLR2A, GBE1, HNRNPH1, KTN1, AKAP13, CNOT1,
PDE10A, RBM39, FUS, FHIT, TBC1D8, INTS6, ASAP1, PLOD2, TRIO, DSCAM, ZNF638, PHLDB2, ATF6, SFPQ, PTK2, VPS13B, HELZ, PABPC1, TRA2A, MACF1, ASH1L, ARHGAP26, NEDD4L, COPA, CTBP2,
PTPRM, HERC4, GLS2, MAP4K4, ABL2, AGAP1, ANKRD11, RNF145, USP36, TOP1, PPP6R3, GCLC, APLP2, ZNF207, FMNL2, EXT1, RCOR1, PIK3R3, PSME4, FTL, SIK3, CCNY, CUL3, RICTOR, DST,
ATXN1, UBASH3B, EIF5, MYOF, GPHN, TTC3, SLC38A2, MGAT5, PTPRG, MED13, PRRC2C, RAB7A, LGALS12, GOLGB1, UBR4, RPS29, PRKDC, SMAD2, SPRED2, UBR3, HSPA9, PSMD14, NCKAP1, MAML3, LRBA

Decreased expression (100):
GAPDH, ERO1A, VIM, TMSB10, ROBO2, PYGL, GRAMD1B, IGF2, S100A6, TM4SF1, TXNRD1, TFPI2, OSMR, IGFBP3, CXCL8, AKAP12, TPM4, EGR1, STC1, ACTG1, TFPI, CAVIN1, COXFA4L3, PITPNC1, IER3,
MT2A, BICC1, NPC1, MYL12A, IGFBP4, DGKD, SOX4, FTH1, CFLAR, KLF6, SEMA3A, NQO1, SCD, TOP2A, BABAM2, SERPINE2, ZMYND8, RACK1, FGD6, MTHFD1L, SEMA4B, SEPTIN10, LOC112694756, ITGB1, HDAC9,
SNX14, INHBA, MYL12B, ITGA2, AK1, LAMC2, NT5E, HSP90AA1, NCOA7, ETS1, RPS21, SLC25A37, PCED1B, RPL4, CFDP1, APP, YWHAZ, CLDN1, RPL30, ARPC2, CDCP1, SRGN, TMSB4X, CYP1B1, TTC28,
RPLP0, CD99, RAD21, SRGAP1, MAP3K20, KPNB1, FAM110C, SLC2A3, BZW1, CAP1, BIRC3, CCL2, PTMA, MKI67, GJA1, RPL26, ERBIN, IL6, MAP3K5, TPT1, RAI1, NAV3, DHRSX, GLIS3, FLNB
